SCARB2
Homo sapiens, Harmonizome dataset LINCS L1000 CMAP CRISPR Knockout Consensus Signatures

scavenger receptor class B, member 2. The protein encoded by this gene is a type III glycoprotein that is located primarily in limiting membranes of lysosomes and endosomes. Earlier studies in mice and rat suggested that this protein may participate in membrane transportation and the reorganization of endosomal/lysosomal compartment. The protein deficiency in mice was reported to impair cell membrane transport processes and cause pelvic junction obstruction, deafness, and peripheral neuropathy. Further studies in human showed that this protein is a ubiquitously expressed protein and that it is involved in the pathogenesis of HFMD (hand, foot, and mouth disease) caused by enterovirus-71 and possibly by coxsackievirus A16. Mutations in this gene caused an autosomal recessive progressive myoclonic epilepsy-4 (EPM4), also known as action myoclonus-renal failure syndrome (AMRF). Alternatively spliced transcript variants encoding different isoforms have been found for this gene.[provided by RefSeq, Feb 2011] (NCBI Entrez Gene Database, 950)

Link: https://ncbi.nlm.nih.gov/gene/950
Set type: gene perturbation
Association: gene-gene associations by differential expression of gene A following perturbation of gene B
Measurement: gene expression by L1000 assay

Increased expression (249):
S100P S100A8 ANXA1 KYNU CA2 LTF CXCL8 MAGEA3 S100A9 TNFSF10 UCHL1 GNAS GATM SLC4A4 TARBP1 PRAME SLPI AKR1B10 SPATS2L KPNA4 RALB CTSG TM4SF1 RRAGD KRT5
ITCH CAST CXCL5 SPRR3 REEP5 FABP7 TCN1 PNMA2 HSPA1A PLBD1 KLF4 IRF1 GNA13 SAT1 H1-2 TRIP6 FOSL2 ADGRL2 PITX3 PLSCR1 SLC2A5 TNIP1 BEX1 RELB ELANE
GLOD4 ATF3 ALDH3A1 GADD45A GOLT1B ITGAM ALOX5AP DNAJB6 SLC2A3 LGALS3BP CHI3L2 MGP FRS2 GRN S100A7 TP53I3 KCNJ16 SELL KRT7 CSRP3 PLK2 SERPINB2 PBX3 TRIM16 SPATA20
AKR1C3 MUC5AC CAB39 ANXA3 NAMPT ZSCAN18 HIPK3 LAPTM4B PI3 TARP GLUL BMAL2 KRT13 ZIC1 KLHL24 FXYD3 OLFML2A CXCL12 CES1 MS4A3 AZIN1 SLC18A1 AGPS PDE4B ELL2
TLE4 TPM4 CHGB MGAM POSTN ARFIP2 TPBG TENT5A POLG2 ITM2C DRC9 KRT15 PAK1 CRYAB RAB8B ARF3 TNFAIP2 EIF5 TDRD7 PTN MCL1 MARCKS TMEM176A EMP1 AFF4
DDIT3 C21orf91 GABARAPL1 PFN2 OSTF1 ABCG2 NFIL3 TSPAN7 CREM MT1F JUNB SH3GLB1 CCL14 TOX GPX3 KRT6B TIMP2 ETS1 NAPG RMDN1 CGGBP1 IKBKE AKAP12 CRABP1 KLF9
SORT1 MAGEA11 CYBRD1 MYO1C ENPP4 MGAT4A EGFL6 C5AR1 NRCAM NRN1 IRS2 UBASH3A MT1X PTGER4 MAFF TSPYL5 PLEKHB1 DEFA4 BCL3 UTRN TNFAIP3 BTG1 LSP1 CCNB1IP1 AP2B1
CEACAM8 MAGEA12 KDM3A PADI2 FABP5 BBOX1 ADAMTS5 KRT6A IVNS1ABP AZU1 LGALS13 PUF60 H2AC6 GOLM1 DIAPH2 NCBP2 PLAUR RNASE3 MYL6B DLD SCAMP1 GPM6B UBE2L6 NMD3 LAMP3
NDRG2 CEP15 MLF1 UPP1 TACSTD2 PTBP3 POU4F1 BCL2A1 PHLDA1 ALDH1A1 OLFML3 TM4SF4 PTP4A1 IL6ST SNCA NIBAN1 OGA MPO TMEM59 NBN MAGEA4 SINHCAF JAG1 IFI44 ATP5F1B
EXOC5 TPST1 CEBPG NRAS KIF1C H2BC12 TPK1 PREPL CYP4F3 COL9A3 EEIG1 ST8SIA1 CLC GABRP TBC1D31 CTSS ATP6V1C1 CRISP3 MAP4K4 PTPRK PCCB ERAP2 PRKAA1 AKR1C2

Decreased expression (249):
USP7, DEGS1, GAPDH, NVL, CXCL14, ESR1, FASN, PTK2, STK39, CST6, NMU, AMIGO2, NRGN, TPSAB1, TBC1D9, NUSAP1, THBS1, OLFM1, OSBPL3, HNRNPA3, PKP4, SLC34A2, EEF1A2, PRDX2, LEF1,
SCGB2A2, SLCO4A1, MPZL2, PGRMC2, TSPAN13, TOX3, EIF5A, NNMT, CGA, SLC39A8, ITPR3, PRKAR2B, SLC30A1, MLPH, PTPN13, EML3, GALNT6, APIP, SLC38A1, ARHGEF10, AXL, CTBP2, TIMM17A, CCL19, GREB1,
SERPINF1, SCUBE2, TMEM165, PLA2G12A, ANGEL2, PHTF2, TIMM22, OSBPL8, SLBP, GREM1, SACM1L, TAGLN, KLHDC10, CYP2B6, SLC20A1, ADCY9, KIF14, GSE1, RAB11FIP2, PLK1, SHB, ZCCHC2, SLC6A8, COXFA4, AIMP1,
PCGF3, EMX2, FILIP1L, SUB1, ACSL5, ENOPH1, DKFZP586I1420, TFAP2C, CDS1, DPP4, COMP, HELLS, GPR161, FUT1, FBXO28, CDCP1, ASF1A, DSE, SDC1, LSM5, TNFSF13B, HNRNPH3, SPCS3, RASGRP1, ADIPOQ,
WDFY3, CEBPA, LIN7C, IL7R, CPOX, CEP43, MYBL1, NAV2, PCF11, SEMA3F, RAPGEF5, FTH1, RBM8A, PAEP, SYT1, FEM1B, ERI2, COL10A1, ESRP2, RBM26, SRM, SEMA3C, GNAO1, HMGB2, UGT2B17,
RBM41, RO60, ASRGL1, USP13, EIF4E, PIEZO1, KANK1, ALOX15B, CHST1, EPHB2, PDPK1, SCGB2A1, ALOX5, ADH1B, CDT1, UBE2J1, NAA15, OGG1, SLC1A1, PANK3, ZDHHC7, COL2A1, MMP3, PPFIA1, SCGB1D2,
C2CD2, C3, NSDHL, NOTCH2NLA, PAK1IP1, VPS13C, SLC37A4, SAR1A, MSANTD2, MAN1A2, EOGT, CASP2, DLG5, PID1, ZNF185, NXN, TBC1D30, LSM7, TMED5, TXNIP, EXPH5, COL4A2, IGF1, CALD1, PAPSS2,
DPYSL2, CBR4, PRP4K, GTSE1, PPP3CA, XIC, EDNRA, ID2, PDHX, CROCCP2, ADIRF, KIF5B, SUCO, ALDH1A2, SFTPA2, SDF2L1, FUBP1, ZNF124, NUAK1, PIK3C2A, LPCAT1, EEF1E1, SNX1, UBE2S, TMEM63A,
SRD5A1, CUX1, FST, HOXD1, CREBBP, SEC24A, SLC35D1, OTUD4, CCNJ, CTSH, CXCL9, CKAP2, NOTCH1, EMP3, IL11, NR2F1, GINS2, RPL10, NSD2, RUFY3, CBX3, LYZ, LIMCH1, HERC2, TUBGCP3,
ST6GAL1, COX16, ANO1, CCNC, NR2F2, ANP32E, RBX1, POLR3K, CCDC86, DOCK9, TLCD3A, CD1E, CLCN3, RBBP5, PLXNA1, TMEM158, CDK13, PODXL, SPON2, CD55, EIF1AX, HLA-DOB, CSTF2T, ZBTB7A
